Gene list: Idoxuridine_NCI-H2122
Species: Homo sapiens
Database: Harmonizome dataset Tahoe Therapeutics Tahoe 100M Perturbation Atlas
Description: Idoxuridine perturbation in NCI-H2122 cell line (Tahoe Therapeutics)
Set type: drug perturbation
Association: gene-drug perturbation associations by differential expression of gene following drug perturbation
Measurement: gene expression by RNA-seq

Increased expression (100):
NDRG1 GRB10 HSP90B1 AKAP9 ERO1A CEMIP LAMC2 KYNU GOLGA4 USP9X FTL KDM3A FNDC3B BZW1 PLAUR PLOD2 HOOK2 GAPDH TPT1 ERC2 HIVEP2 ESYT2 SEC31A PCBP2 CEACAM5
MGAT5 CANX ZMYM2 P4HB PJA2 RNF149 ZNF292 KDM2A PTMA ERRFI1 KDM6A FRY CD55 ABI1 ITCH EIF3A SLC2A3 PDIA6 DSCAM EIF1 RPS16 RYBP DYRK1A ZKSCAN1 CTNNB1
NAMPT HIF1A RAB11FIP1 ARHGAP21 SCFD1 UBC PPFIBP1 PTPN12 RPLP2 HSP90AB1 ZMYND8 ANTXR2 CNOT2 ATP1B1 CDC42BPB RPS13 RPLP1 ANXA1 MYOF KRT17 S100A6 DSPP HLA-A DDIT4 RBPJ
CYP1B1 H3-3B ATP2C2 LRRFIP1 PEAK1 ATP13A3 SHB ZCCHC7 TBL1XR1 FBL RPL26 RPL37A SERPINE1 RPS3 SPAG9 F3 GCC2 F11R ABHD17C PAG1 PPARD MYH9 RPL12 UQCRB STK24

Decreased expression (100):
- EGFR (epidermal growth factor receptor)
- LMO7 (LIM domain 7)
- SLTM (SAFB like transcription modulator)
- SGIP1 (SH3GL interacting endocytic adaptor 1)
- DPYD (dihydropyrimidine dehydrogenase)
- COL6A3 (collagen type VI alpha 3 chain)
- SEMA3C (semaphorin 3C)
- FN1 (fibronectin 1)
- HMGA2 (high mobility group AT-hook 2)
- MMAB (metabolism of cobalamin associated B)
- AKAP12 (A-kinase anchoring protein 12)
- VIM (vimentin)
- UBE2D3 (ubiquitin conjugating enzyme E2 D3)
- HERC4 (HECT and RLD domain containing E3 ubiquitin protein ligase 4)
- PDE4D (phosphodiesterase 4D)
- KANSL1 (KAT8 regulatory NSL complex subunit 1)
- ADAMTS12 (ADAM metallopeptidase with thrombospondin type 1 motif 12)
- CALM2 (calmodulin 2)
- TRPM7 (transient receptor potential cation channel subfamily M member 7)
- SRGAP1 (SLIT-ROBO Rho GTPase activating protein 1)
- IGF2BP3 (insulin like growth factor 2 mRNA binding protein 3)
- DENND5B (DENN domain containing 5B)
- VCL (vinculin)
- TTC3 (tetratricopeptide repeat domain 3)
- ZNFX1 (zinc finger NFX1-type containing 1)
- CALD1 (caldesmon 1)
- RUNX1 (RUNX family transcription factor 1)
- NALF1 (NALCN channel auxiliary factor 1)
- EEPD1 (endonuclease/exonuclease/phosphatase family domain containing 1)
- CNOT4 (CCR4-NOT transcription complex subunit 4)
- NPAS2 (neuronal PAS domain protein 2)
- STC1 (stanniocalcin 1)
- ETS1 (ETS proto-oncogene 1, transcription factor)
- MYO9A (myosin IXA)
- UACA (uveal autoantigen with coiled-coil domains and ankyrin repeats)
- SLC12A6 (solute carrier family 12 member 6)
- OSBPL8 (oxysterol binding protein like 8)
- INHBA (inhibin subunit beta A)
- RNF216 (ring finger protein 216)
- KCNMA1 (potassium calcium-activated channel subfamily M alpha 1)
- PPP6R3 (protein phosphatase 6 regulatory subunit 3)
- FRMD5 (FERM domain containing 5)
- NABP1 (nucleic acid binding protein 1)
- SEMA3A (semaphorin 3A)
- NSD3 (nuclear receptor binding SET domain protein 3)
- NHSL1 (NHS like 1)
- RBM25 (RNA binding motif protein 25)
- RRBP1 (ribosome binding protein 1)
- MAML2 (mastermind like transcriptional coactivator 2)
- TXNRD1 (thioredoxin reductase 1)
- TXNIP (thioredoxin interacting protein)
- PDSS2 (decaprenyl diphosphate synthase subunit 2)
- JAK1 (Janus kinase 1)
- MACC1 (MET transcriptional regulator MACC1)
- TNRC6B (trinucleotide repeat containing adaptor 6B)
- AHI1 (Abelson helper integration site 1)
- STK17A (serine/threonine kinase 17a)
- TULP4 (TUB like protein 4)
- JMJD1C (jumonji domain containing 1C)
- KATNBL1 (katanin regulatory subunit B1 like 1)
- THSD4 (thrombospondin type 1 domain containing 4)
- EPS8 (EGFR pathway substrate 8, signaling adaptor)
- MYO1B (myosin IB)
- RANBP2 (RAN binding protein 2)
- SLC7A2 (solute carrier family 7 member 2)
- MICU1 (mitochondrial calcium uptake 1)
- BPTF (bromodomain PHD finger transcription factor)
- STXBP5 (syntaxin binding protein 5)
- PDS5B (PDS5 cohesin associated factor B)
- CUL5 (cullin 5)
- ZBTB38 (zinc finger and BTB domain containing 38)
- CCDC6 (coiled-coil domain containing 6)
- PKM (pyruvate kinase M1/2)
- MAML3 (mastermind like transcriptional coactivator 3)
- ACTN1 (actinin alpha 1)
- RAB7A (RAB7A, member RAS oncogene family)
- SOS1 (SOS Ras/Rac guanine nucleotide exchange factor 1)
- FAM204A (family with sequence similarity 204 member A)
- ECPAS (Ecm29 proteasome adaptor and scaffold)
- GULP1 (GULP PTB domain containing engulfment adaptor 1)
- SYT1 (synaptotagmin 1)
- PRKG1 (protein kinase cGMP-dependent 1)
- CD44 (CD44 molecule (IN blood group))
- ANKIB1 (ankyrin repeat and IBR domain containing 1)
- LRP12 (LDL receptor related protein 12)
- BRWD1 (bromodomain and WD repeat domain containing 1)
- EPC1 (enhancer of polycomb 1)
- TMEM165 (transmembrane protein 165)
- PDE8A (phosphodiesterase 8A)
- TBC1D5 (TBC1 domain family member 5)
- EIF3H (eukaryotic translation initiation factor 3 subunit H)
- RPS12 (ribosomal protein S12)
- BIN3 (bridging integrator 3)
- SP100 (SP100 nuclear body protein)
- MEIS1 (Meis homeobox 1)
- PEG10 (paternally expressed 10)
- ARFGEF3 (ARFGEF family member 3)
- USP24 (ubiquitin specific peptidase 24)
- CDS2 (CDP-diacylglycerol synthase 2)
- NPC1 (NPC intracellular cholesterol transporter 1)
